# BW-180C

Organism: Homo sapiens
Source: Enrichr library LINCS L1000 Chem Pert Consensus Sigs
Set type: genes differentially expressed after treatment with a drug or compound
Resource: https://maayanlab.cloud/sigcom-lincs/#/Download

Up-regulated or higher (248):
AASDHPPT, ACKR1, ACKR3, ADAMDEC1, ADH1B, ADH1C, ADIRF, ADK, AHR, AKR1C2, ALDH1A1, ALG5, ANKRD46, ANPEP, ANXA1, AP3S1, APIP, ARL3, ARMCX1, ARPP19, ASAP2, ASNSD1, ATF1, ATP1A2, ATP2B1,
ATP5F1C, ATP6V1G1, B3GALNT1, BCAS2, BHLHE40, BHMT2, BTG3, C1D, CAPZA2, CCL19, CD36, CD40, CD48, CD52, CD59, CD9, CDH19, CDK1, CDO1, CDS2, CEP57, CFH, CGRRF1, CKS2, CLU,
CNIH1, COMMD8, COPS4, COX7A1, COXFA4, CSF2RB, CSTA, CTSB, CTSK, CXCL13, CXCL14, CXCL9, CYB5A, CYCS, CYFIP2, DCK, DDHD2, DEK, DEPP1, DIPK1A, DLC1, DMAC2L, DNAJB9, DPM1, DPYD,
DUSP11, DYRK3, E2F2, EAPP, EFEMP1, EIF1B, EMP1, ENPP2, FBXO3, FEZ2, FHL1, FKBP1B, G3BP1, GCLM, GGH, GMFB, GNAS, GNG11, GPER1, GPNMB, GPR88, GPX2, GREM1, GSPT2, GSTO1,
GTF2B, HBD, HEXB, HIGD1A, HLA-DPA1, HLA-DRA, HLA-DRB1, HMGB2, HOXB2, HPCA, HPRT1, HSPA14, ID3, IFT25, IL1R1, IL6ST, ITGB1BP1, KIN, KLF9, KRCC1, KRT13, KRT19, LAMTOR3, LEPR, LIPA,
LPAR1, LPL, LRRC40, LSM1, LXN, LYPLA1, LYZ, MAB21L1, MAD2L1, MAP1LC3B, MECOM, MED28, MEOX2, MGAT2, MLF1, MMD, MME, MMP9, MNAT1, MPC1, MT1E, MTERF3, MYL12B, MYT1L, NAT1,
NDUFB1, NIPSNAP2, NR1D2, NR3C1, NUP54, NXT1, PAK1IP1, PAPSS2, PAX5, PCNA, PCOLCE2, PDCD10, PENK, PEX11A, PFDN4, PFDN5, PFN2, PHTF2, PHYH, PIR, PKIA, PLCB1, PLEKHF2, PLPPR1, POLB,
POLE2, PPP1R3C, PRKAR2B, PSMA2, PSMA6, PTGDS, PTGS2, PUDP, RBM3, RBM7, RBX1, RCN2, RDH14, RELN, RFK, RIDA, ROBO1, RPA3, RPS27L, RSL24D1, S100A8, SAP30, SCAND1, SEC23A, SELE,
SEPHS2, SERPINF1, SERPING1, SGCE, SKP1, SLC20A1, SLC25A32, SMAD7, SNRPB, SNRPB2, SNRPG, SRGN, SRSF3, SS18L2, SST, STMN2, STOM, SV2B, SYBU, TAC1, TCL1A, THAP1, THBS1, TMEM14A, TMEM14B,
TMEM47, TMEM50B, TMEM70, TMPRSS4, TMX4, TOB1, TSPAN13, TTC33, TXN, TXNDC9, UAP1, UGCG, USP7, VCAM1, VEZF1, VRK1, WASF1, WASHC3, WTAP, ZCCHC10, ZNF14, ZNF329, ZNHIT3

Down-regulated or lower (244):
AACS, ABCC3, ABLIM1, ACADVL, ACTA1, ACTC1, ACTG2, ADAT1, ALDH1A2, ALOX5, ALOX5AP, AMMECR1, ANKRD10, AQP3, ARHGAP45, ARHGEF18, ARHGEF7, ASRGL1, AZGP1, BAD, BBOX1, BHLHE41, BIN1, CA2, CACNA1D,
CAPN3, CASP10, CCN2, CD151, CDA, CDH3, CDK5RAP3, CES3, CHST1, CKB, CLDN8, COBL, COL4A2, COL7A1, COL9A2, CORO1A, CPS1, CRABP1, CRYBG1, CSAD, CSF1R, CSGALNACT1, CX3CR1, CXCL1, CXCL2,
CXCL3, CXCR4, DAPK1, DDAH1, DGCR2, DHCR24, DHCR7, DLG5, DLK1, DNAJA3, DNAJB2, DPYSL3, DSG1, DTX4, DVL1, EEF2, EIF5A, ESYT1, F13A1, FABP7, FAM50A, FARP1, FBP1, FCGR2A, FDXR,
FKBP2, FOLR1, GAB2, GAL, GALNT7, GGA1, GGT1, GLB1L2, GLG1, GOLGA8A, GOLM1, GREB1, HAL, HDAC6, HEPH, HGS, HIP1R, HMG20B, HOMER3, HOOK2, HOPX, HPCAL1, IER2, IGF1, IGFBP5,
IKZF1, IL32, INAVA, INPPL1, IRAK1, IRS2, KAZN, KCNJ16, KCNN2, KDM3A, KIF14, KIF20A, KLK10, KLK11, KLK3, KLK5, KLK6, KLK7, KRT1, KRT18, KRT2, KRT7, KRT8, LAMA3, LAMP1,
LCN2, LIMCH1, LONP1, LPCAT1, LYN, MAGEB2, MAMLD1, MAN2A1, MAP7, MAPK13, MAPKAPK2, MARCKSL1, MEX3D, MMP7, MRPS16, MTMR11, MYLK, NCF2, NDNF, NES, NKX2-1, NPDC1, NPIPB3, NXF1, OAS3,
OBSL1, P2RX4, P3H2, P4HB, PACSIN3, PADI2, PAK1, PARP8, PBXIP1, PDZK1IP1, PGGHG, PHLDA2, PI3, PIEZO1, PILRB, PLAAT3, PNMA2, PODXL, PRKCA, PRSS16, PWWP3A, PXDN, QPCT, RAB25, RABEP2,
RBM47, RBMS1, RFC5, RFNG, RNASE6, RNASET2, RNH1, RPS6KA2, S100A7, SCGB1D2, SCGB2A2, SCRIB, SDC1, SEMA4D, SERPINA1, SERPINA5, SFRP4, SHTN1, SIDT2, SIRT3, SLC19A1, SLC25A1, SLC25A6, SLC35E2B, SLC47A1,
SLC67A1, SLC6A14, SLC6A8, SLPI, SNRNP70, SPARC, SPP1, SPR, STAP2, STAR, STX16, SULT1A1, TACSTD2, TARP, TBX3, TCF7, TEAD4, TFAP2C, TFF1, TLE4, TM7SF2, TMC6, TMED9, TMEM158, TMEM45A,
TMEM63A, TMPRSS2, TMSB15A, TNIK, TRPM4, TTC39A, UBE2G2, UBR4, VAMP1, VCL, WASHC4, WDR13, WDR6, WT1, YBX3, ZBTB20, ZC3H12A, ZNF692, ZSWIM8
